Organism: Homo sapiens
Source: Harmonizome dataset LINCS L1000 CMAP Signatures of Differentially Expressed Genes for Small Molecules
Set type: small molecule perturbation
Association: gene-small molecule associations by differential expression of gene following small molecule perturbation
Measurement: gene expression by L1000 assay

Increased expression (8):
- NR4A2 (nuclear receptor subfamily 4 group A member 2)
- TFF1 (trefoil factor 1)
- PIK3C2B (phosphatidylinositol-4-phosphate 3-kinase catalytic subunit type 2 beta)
- CPE (carboxypeptidase E)
- CCDC92 (coiled-coil domain containing 92)
- FABP4 (fatty acid binding protein 4)
- 1060P11.3
- IGF1R (insulin like growth factor 1 receptor)

Decreased expression (9):
- ASNS (asparagine synthetase (glutamine-hydrolyzing))
- DLK1 (delta like non-canonical Notch ligand 1)
- MYCBP (MYC binding protein)
- NPY (neuropeptide Y)
- PRAME (PRAME nuclear receptor transcriptional regulator)
- PSAT1 (phosphoserine aminotransferase 1)
- PYCR1 (pyrroline-5-carboxylate reductase 1)
- VLDLR (very low density lipoprotein receptor)
- YARS1 (tyrosyl-tRNA synthetase 1)

Gene set: BRD-A25736793_everolimus_A549_24_h_0.04_um
